Organism: Homo sapiens
Source: Harmonizome dataset Carcinogenome Chemical Perturbation Carcinogenicity Signatures
Set type: small molecule perturbation
Association: gene-small molecule perturbation associations by differential expression of gene following small molecule perturbation
Measurement: gene expression by L1000 assay

Increased expression (22):
GNAI1, C2CD2, ACAA1, SLC4A2, MELK, IGFBP3, LSR, HBA1, CCNF, EDEM1, CHN1, TWNK, TENT4A, WASF3, ADRB2, TCFL5, DHX30, SLC75A1, RTN2, HSPA6, SLC61A1, FZD2

Decreased expression (20):
- KIF20A (kinesin family member 20A)
- MAPK13 (mitogen-activated protein kinase 13)
- PTK2 (protein tyrosine kinase 2)
- UQCR10 (ubiquinol-cytochrome c reductase, complex III subunit X)
- MAPKAPK3 (MAPK activated protein kinase 3)
- RALGDS (ral guanine nucleotide dissociation stimulator)
- ETFB (electron transfer flavoprotein subunit beta)
- TSPAN3 (tetraspanin 3)
- CARMIL1 (capping protein regulator and myosin 1 linker 1)
- CBR1 (carbonyl reductase 1)
- IQGAP1 (IQ motif containing GTPase activating protein 1)
- TREM1 (triggering receptor expressed on myeloid cells 1)
- SLC31A1 (solute carrier family 31 member 1)
- RAD51C (RAD51 paralog C)
- HSPB2 (heat shock protein family B (small) member 2)
- UGGT1 (UDP-glucose glycoprotein glucosyltransferase 1)
- JAKMIP2 (janus kinase and microtubule interacting protein 2)
- TARBP1 (tRNA guanosine 2 -O-methyltransferase TARBP1)
- KCNK1 (potassium two pore domain channel subfamily K member 1)
- AFF4 (ALF transcription elongation factor 4)

Set: CRCGN015_MCF10A.TP53.M_24H:A03
DMSO perturbation at 24 h in MCF10A.TP53.M (Carcinogenome)
